Gene set: K562 LINIFANIB 100NM 24H
Species: Homo sapiens
Database: Enrichr library Sciplex Drug Perturbation Signatures 2025
Set type: genes differentially expressed after treatment with a drug or compound
Resource: https://jaspar.elixir.no/

Up-regulated or higher (500):
AAK1, ABCC1, ABHD8, ACBD6, ACER3, ADAMTSL4, ADGRB3, AFF1, AFG2A, AHI1, AHNAK, AK1, ANGPT1, ANK3, ANO10, ANP32A, ANP32B, AP2A2, AP3B1, AP3D1, APLP2, APOE, ARHGAP12, ARHGAP21, ARHGAP24,
ARHGAP25, ARHGAP6, ARIH1, ASCC3, ASH1L, ASPM, ASXL2, ATF5, ATM, ATP11B, ATP2B1, ATP5F1B, ATP5PB, ATXN2, BAIAP2L1, BAZ2B, BCL2L13, BIRC5, BIRC6, BLMH, BLTP1, BLTP2, BMAL2, BMP2K, BPTF,
BST2, CALR, CANX, CAPN1, CAPZA1, CBFA2T3, CCDC136, CCM2, CCNT2, CDK13, CDK5RAP2, CENPF, CHCHD2, CHCHD3, CHD4, CHD8, CLASP2, CLCC1, CLCN3, CLEC16A, CLTC, CMBL, CMC4, CNOT11, COA1,
COMT, COP1, COPA, COPB1, COPB2, COPE, CPPED1, CPSF6, CTNNA1, CTSB, CTSD, CUL3, CUX1, CYCS, DAGLB, DCAF5, DCAF7, DCBLD2, DDHD2, DENND4A, DGUOK, DHDDS, DHRS3, DIAPH1, DMD,
DNM1L, DOK7, DPY19L4, DYM, DYNC1H1, EEF2K, EHMT1, EIF2B3, EIF3A, EIF4B, EIF4G1, EIF4G3, ELF2, ELP4, ENO1, ENSA, EP300, EPC1, ERC1, ERMP1, ESYT2, EXOC5, EXOC6B, EZR, FAM193A,
FAM222B, FARS2, FAU, FBXL13, FBXO11, FCSK, FDFT1, FER, FEZ2, FLNA, FLOT2, FNBP1, FNDC3A, FTH1, FTL, FUCA2, GABPB1, GABRG3, GALNT2, GAPDH, GDAP2, GLG1, GLS2, GNAQ, GNGT1,
GNPDA1, GOLGA2, GOLM2, GOPC, GOSR1, GPATCH2L, GPBP1, GPC6, GPR107, GRB10, GSPT1, GTF2I, H1-10, H4C8, HACD3, HADHA, HBG1, HBG2, HBZ, HDHD3, HDLBP, HEATR1, HECTD1, HIRA, HIVEP1,
HLTF, HMGA1, HNRNPUL1, HSD17B11, HSDL2, HSP90AB1, HSPA5, HSPA9, HUWE1, HYCC2, IDH1, IFNGR2, IGF2BP2, IL6ST, ILF2, INPP4B, IPMK, IRF2BP2, ITPR1, KAT6A, KAT6B, KDELR1, KDELR2, KDM4C, KEL,
KHDRBS1, KIAA0319L, KIAA1191, KIDINS220, KIF13A, KIF18A, KIF5B, KLHL7, KMT2A, KMT2B, KMT2C, KPNA4, KRT18, KYAT1, LAMTOR1, LARP1, LARP4, LARS1, LBR, LDAH, LDHA, LETM1, LMBRD1, LMNA, LNPEP,
LRCH3, LRIF1, LRP1B, LRRFIP1, LYL1, LYSMD3, MAML2, MANBA, MAP1B, MAP2K5, MAP4K3, MAU2, MBNL2, MCM4, MED13, MED13L, MEF2A, MFSD12, MIDEAS, MKI67, MLEC, MMAB, MOGAT1, MORF4L1, MPZL1,
MRPL30, MRPS25, MRTFA, MSI2, MTDH, MUSK, MYADM, MYO18B, MYO1F, NAA25, NALF1, NAP1L4, NARS2, NCOA1, NCOR1, NEBL, NEDD4, NEK1, NFE2L2, NIBAN1, NIPBL, NOL11, NOL4L, NOP58, NPLOC4,
NPM1, NR6A1, NUCB1, NUDCD3, NUP107, NUP160, NUP98, NUTF2, OSBPL8, OSTC, P2RX1, PA2G4, PABPC1, PARD3B, PBRM1, PCED1B, PDCD5, PDIA3, PDIA4, PDIA6, PDP2, PHF21A, PHF3, PHIP, PIP4K2A,
PKM, PLA2G12A, PLEC, PLEKHA8, POGK, POLK, POLR1B, POLR2B, POLR2E, PPIB, PPP2CB, PRDX5, PRKCA, PRMT7, PRNP, PRR14L, PRRC2C, PSPC1, PTPN11, PTPRJ, PTPRR, PUS7, RAB2A, RAP1A, RAP1B,
RAPGEF2, RBBP6, RCC1L, RCOR3, RDH11, RECQL, REST, RHAG, RHOBTB3, RMND5B, RNF111, RNF130, RNF213, RNF24, RO60, ROCK1, RPL13A, RPL14, RPL29, RPL35A, RPL37, RPL5, RPLP1, RPN1, RPS10,
RPS14, RPS16, RPS18, RPS23, RPS3, RPS6KA3, RPS8, RPS9, RREB1, RRP1B, RSF1, RTF1, RTN3, RTN4, RUNX1, SANBR, SAPCD2, SBF2, SDCCAG8, SEC24D, SEC31A, SEC62, SELENOF, SENP6, SERBP1,
SERP1, SET, SFPQ, SFTPA2, SHROOM1, SIN3A, SKIC3, SKIL, SLC16A1, SLC20A1, SLC25A12, SLC27A2, SLC2A3, SLC31A1, SLC44A5, SLC4A2, SLC5A3, SLCO2B1, SLTM, SMAD5, SMC4, SMG9, SMURF2, SNRPB, SNX1,
SNX29, SON, SORT1, SOX5, SPTBN1, SQLE, SRRM1, SRRM2, SRSF11, SRSF3, SRSF4, SSR2, ST8SIA6, STAG2, STAT5B, STAU1, STAU2, STEAP1B, STK24, STMN1, STT3B, STXBP5, SUSD1, SUSD6, SUZ12,
SYCP2, SYCP2L, TAF12, TAF4B, TAF8, TAPBP, TAPT1, TBK1, TCF12, TCF3, TCF7L2, TES, TFAM, TGFB1, TGFBR1, TJP2, TMBIM6, TMCO1, TMEM260, TMEM267, TNFRSF1B, TNIK, TNPO3, TOP2A, TPR,
TPT1, TRAM1, TRAPPC9, TRIM56, TRIP11, TRPS1, TSC2, TSC22D2, TSEN2, TTC1, TTC21B, TUBA1B, TUBGCP4, TUT4, UBAC1, UBAP2, UBE2D3, UBE2H, UBE4B, UBR5, UQCRH, USP12, USP48, USP7, USP8,
UTP4, VAV1, VEGFA, VIM, VPS13A, VPS29, VWDE, WARS1, WASF2, WDFY3, WDHD1, WDR4, WNT5B, XPO7, YIF1B, ZCCHC4, ZDHHC5, ZMYM4, ZNF124, ZNF3, ZNF346, ZNF83, ZNFX1, ZRANB3, ZZZ3

Down-regulated or lower (498):
ABCA7 ABCC4 ABHD2 ABL1 ABL2 ACACA ACO2 ACOT7 ACSM3 ACTN4 ACTR3 ACTR3C ADAMTS3 AFG1L AFG3L2 AGAP1 AGO3 AK2 AKR1A1 ALDH1A2 ALG13 ANK1 ANKRD27 ANKS1A ANTXR2
ANXA2 API5 ARHGAP15 ARID4B ARIH2 ARL15 ARMC8 ARMH3 ASAP1 ATAD2 ATG7 ATP1B3 ATP5F1C ATP6V0D1 AXIN1 BABAM2 BAZ1A BLTP3B BRIP1 BRIX1 BUB1 CAMK2G CAMKMT CAMSAP1 CAPRIN1
CAPZA2 CBFB CCDC57 CCDC91 CCND3 CCNF CD2AP CDC123 CDC14A CDC27 CDC42SE2 CDK19 CDK6 CEP135 CEP192 CEP295 CEP85L CERT1 CHKA CHMP4B CHST11 CKB CLASP1 CLCN5 CLCN7
CLINT1 CLPTM1 CNIH3 CNKSR3 CNOT1 CNOT10 COPS3 CPEB4 CPED1 CREB3L2 CREB5 CSE1L CSMD1 CTDSPL2 CUL2 CYP20A1 CYRIB DBF4B DCAF6 DCHS2 DCP1A DHX15 DHX29 DIAPH3 DIDO1
DLG1 DLG5 DLGAP3 DNAJC2 DNAJC3 DNAJC6 DNM2 DNMT3B DOCK8 DST DSTYK ECD EEF1D EFR3A EIF2S2 EIF4G2 ELOF1 ELOVL5 EML4 ENOPH1 ENOSF1 EPRS1 EXOSC1 EXT1 EYA3
EZH2 FAF1 FAF2 FAM117A FAM13B FAM168A FAM178B FAR1 FBXL20 FBXO28 FCHO2 FHIT FKBP15 FLT1 FNDC3B FOXK2 FOXN2 FSCN1 FXR1 FYB1 FZR1 G2E3 G3BP1 GABPB2 GAPVD1
GART GATAD2B GCLM GDA GFOD1 GIGYF2 GLUL GMDS GMPR GNB1 GOLGA4 GOLPH3 GON4L GPHN GPN2 GRB2 GRIN2D GSE1 GTF2E2 GYPE HDAC7 HECTD4 HLCS HMGCR HNRNPF
HOMER2 HSP90AA1 IFT25 IKZF1 ILRUN IMMP1L IMMP2L INO80 INPP4A INSIG1 INTS8 INTS9 IP6K1 IST1 ITCH ITFG1 IWS1 JARID2 JMJD1C JPT1 KANSL1 KCMF1 KCNAB2 KCNQ5 KDM4B
KDM5B KIAA0232 KIF14 KIF18B KIF20B KIF2A KIF3B KLC1 KLHDC10 KLHDC4 KLHL22 KMT2E KPNA6 KTN1 KYNU LDLR LIMS1 LMBR1 LOC112694756 LRCH1 LRP12 LTN1 LUC7L LUZP1 LYPLA1
MACO1 MAD1L1 MAN1A1 MAN1A2 MAP3K14 MARCHF6 MBOAT7 MBTD1 MCU MDN1 MED27 MEF2C MEIS2 MFGE8 MGA MGRN1 MIB1 MICAL3 MICU1 MKLN1 MOB3B MRPL37 MRTFB MSN MTCH2
MVD MYO1D MYO1E MYO3B MYO9B N4BP2L2 NARS1 NDC80 NDE1 NDUFB9 NFAT5 NFATC3 NFE2 NFX1 NKTR NMT1 NMU NR3C1 NSD1 NSUN2 NSUN6 NT5DC3 NTMT1 NUDT3 NUP210
NUP93 NUSAP1 OGA OGDH OS9 OSBPL9 PABPC4 PAFAH1B1 PALS1 PCSK7 PDE4D PDE4DIP PDLIM5 PDS5B PGM3 PGPEP1 PHF14 PHLPP1 PHTF2 PHYKPL PI4KA PIBF1 PIK3CB PKN2 PLCD1
PLCL1 PLD3 PLEKHM2 POLR1A POM121 PPARD PPARGC1B PPFIA1 PPM1E PPM1F PPM1G PPP2R5C PPP3CC PRKAR2B PRKCSH PRKDC PRMT3 PRR16 PSMD14 PSME4 PTBP2 PTPN1 PTPRA PTPRS QRICH1
QRSL1 R3HDM1 R3HDM2 RAB10 RAB11FIP3 RAB5A RANBP9 RBBP4 RBL1 RBL2 RBM6 RBMX RC3H2 RCC1 REEP3 RERE REV3L RFWD3 RHCE RHD RHOT1 RIPK1 RIPOR3 RNASE3 RNF115
RNF157 RNF168 RPF2 RPL35 RPRD1A RPRD2 RUFY2 RYR1 SACK1A SACS SAMSN1 SCAI SCARB1 SCD SEMA4B SENP1 SENP2 SEPTIN9 SERPINB6 SETD2 SETX SF3A3 SF3B3 SFXN5 SH3D19
SINHCAF SIRAL2 SLC25A17 SLC25A21 SLC25A37 SLC27A4 SLC30A6 SLC35E2B SLC39A11 SLC45A4 SLC9A1 SMARCA2 SMARCC1 SMCHD1 SMG1 SMYD3 SNX8 SNX9 SOS1 SOS2 SOX6 SPATS2 SPG21 SSBP3 ST6GAL1
STAMBP STAT3 STRIP2 STRN STX5 SUCO SUMF1 SUPT6H SYK SYNJ1 TAF1 TAF15 TAF2 TAGLN2 TALDO1 TASOR2 TBC1D8 TBL1X TCAIM TENM1 TENT2 TET1 TET3 TFDP2 TIMELESS
TIMP1 TLN1 TMC6 TMEM135 TMEM165 TMEM182 TMEM245 TNPO1 TOM1L1 TOMM40 TOP1 TOP3A TPM3 TRAPPC8 TRIM24 TRIM33 TRMT10B UBE2I UBE2L3 UBE2Z UBL4A UBR2 UBR4 UGGT2 UIMC1
UNK UPF2 USP24 USP53 USP9X UTRN VASP VIRMA VMP1 VOPP1 VPS4B WAC WAPL WDFY2 WDR12 WDR26 WDR44 WDR45 WDR73 WNK1 WRN WSB1 XPO1 XPO6 XRCC5
YARS1 YBX3 YDJC YES1 YLPM1 YTHDF3 ZBTB44 ZC3H3 ZCCHC10 ZCCHC7 ZFAND6 ZFPM2 ZFR ZMYND11 ZNF160 ZNF207 ZNF318 ZNF394 ZNF621 ZNF627 ZNF789 ZNHIT6 ZSCAN5A
